# SETD1B

Organism: Homo sapiens
Source: Harmonizome dataset LINCS L1000 CMAP CRISPR Knockout Consensus Signatures
Set type: gene perturbation
Association: gene-gene associations by differential expression of gene A following perturbation of gene B
Measurement: gene expression by L1000 assay

SET domain containing 1B. SET1B is a component of a histone methyltransferase complex that produces trimethylated histone H3 at Lys4 (Lee et al., 2007 [PubMed 17355966]).[supplied by OMIM, Mar 2008] (NCBI Entrez Gene Database, 23067)

Increased expression (250):
MAMLD1, CDC25B, MMP12, CST3, PCDH9, MRPS16, FKBP11, SERPINA1, GLUL, S100P, LEF1, HSPH1, SAT1, TNFRSF10B, SIRT3, S100A10, ISG20, ID3, GLOD4, LRIG1, H1-0, TFF1, SLC2A3, ELF1, MYL6B,
IGFBP2, SSR4, IMPDH2, FGG, CTSZ, PGAM1, LYST, AKR1B10, PGD, NRN1, NEAT1, TSC22D1, FGF13, MSX1, TCL1A, EIF2S3, SPRR3, NPC2, TLR4, FXYD3, PEBP1, DCBLD2, CXCL5, CXCL13, TGIF1,
NQO1, TPM2, PLEKHB1, CSGALNACT1, BTF3P11, LGALS3BP, AP1S2, KRT6A, POU4F1, IFITM2, PAK1, AKR1C2, DHRS2, SELENOP, YBX3, IGFBP5, TFF3, CHPT1, PER1, AREG, IFITM3, POLG2, RHCG, MAP1LC3B, TRIM22,
MID1IP1, STC2, ADH5, STEAP1, PDIA3, ODC1, GSTT1, DSP, PARP4, CLEC2D, GOLGA8A, DRC9, SYNGR3, FGA, IFRD2, BCL6, SNHG32, PRNP, AHCY, ZC3H13, STC1, KRT13, EIF5B, KRT18, FGB,
TNNC1, GOT1, EREG, TUBB2A, MICA, GANAB, LRP4, TMEM230, R3HDM4, F5, ESD, ROBO1, GPI, MAGEA11, MME, DKK1, RIPOR2, PNN, TPD52L1, DLST, BTG1, CNOT4, S100A11, RPS26, STAT1,
SRSF5, ANXA6, GPD1L, GBP2, ATRN, SATB2, IFNG, CD200, TPI1, TFPI2, MYBPC1, PITPNC1, MAN1A1, TMX4, COL9A3, HMGB3, PSMB8, TREM1, PDE4DIP, MAVS, CEACAM6, DNMBP, PLCG1, ERGIC3, SLC1A1,
CDH2, NPY, CDKN1A, SERPINE2, PSAP, MMP3, CDK2AP2, BACH2, C1RL, CD27, GAPDH, POPDC3, RPL14, MSL1, ALDH18A1, TGFBR2, PATZ1, IFITM1, MAX, PDK4, PHF11, FMOD, IFI30, SERPINB2, HGD,
OXA1L, TAF10, IL32, TBC1D31, CD81, PYGB, FKBP1A, CASP2, VEGFC, WIPI1, NEU1, LRRFIP2, ECM1, DDR2, TMPRSS11E, CD72, ANG, EDEM2, LETMD1, ANO10, FKBP5, TMEM187, EMX2, LAMB3, NRXN2,
NPIPA1, ABCC2, PPP3CC, FOXA2, SCD, FBXL12, TSPAN5, PIK3C2B, KRT5, DNASE1L1, PGGHG, EEF1D, MRPS31, IFI27, MAFB, CD59, NOP56, IRS2, RBM39, HCP5, TRAPPC12, IL1RN, WIF1, ZMAT3, NIPSNAP1,
APBB1IP, ZFP36L2, ANXA3, USP11, TAF1D, RAD23B, PRAF2, GNL3, RELB, CSTB, SERINC3, RUBCNL, NOD2, CCNI, SALL1, TXNL4A, WFDC2, USO1, PLSCR1, PRAME, CDA, SPCS1, NR1H3, CTSB, ERAP2

Decreased expression (248):
PCCB, CASP10, TUBB6, CXCL14, PRKAR2B, JCHAIN, DEGS1, SNAP25, RNASE1, GAL, PTK2, PROM1, MEIS2, FRZB, NPTX2, CDKN2C, LAMP5, DCN, HOPX, RTN1, ASS1, TSPAN12, NFATC3, PLAT, LIMCH1,
NVL, ST6GALNAC5, PDGFRA, ARHGDIB, DACH1, VTCN1, THBS1, DLK1, SDC1, RTN2, SRGN, SCGB1D2, CENPU, TCEAL9, IDH2, DPYSL3, AKR7A2, NELL2, HDAC9, PDGFRL, RCAN2, BEX3, GALC, LCP1, LMO2,
GPRC5B, PKP2, AMIGO2, PCSK6, KLK6, NMU, NXN, RALYL, PDZD2, PLEKHM1, CFH, TNFSF10, GALNT6, SCGB2A2, IGF2BP3, CD300A, ENC1, ADGRG2, INSM1, SMYD3, SOWAHC, ADO, LXN, ASPN, FASN,
CLDN3, LPAR1, S100A8, LCN2, PAPSS2, ARHGAP29, INA, TK1, MICAL2, MMP7, CLIC5, TMEM45A, LYPD1, PDZK1IP1, EVI2A, FABP4, DAPK1, CDC20, FAR2, PRG2, ADGRF5, LGALS1, SUB1, ISYNA1, PLAAT3,
REEP1, SEPTIN10, SAMSN1, ZNF395, TUFT1, CILP, PDLIM3, ADAM9, EHF, MGLL, STAB1, NCAM1, PNMA8A, NCKAP1, LY6E, PID1, HOXD1, LAPTM4B, ADCY9, KDM5D, KCNS3, RAPGEF5, TSPAN15, GUCY1B1, KCNK3,
MFHAS1, TMSB15A, SGMS1, NUAK1, FCGR2B, CST6, CASP1, BCAT2, CRIM1, CDS1, TYROBP, MUC16, HAUS3, DOCK4, CYRIB, PDGFD, THAP10, SPAG16, SNX11, DNAJA3, ABCC5, SPON1, KAZN, C3, ADH1B,
FABP5, FEZ1, ARHGEF12, LOC283683, CDH6, CRIP2, SSBP2, RGS5, DCLK1, CCNB2, EXPH5, ANGPTL2, TPSAB1, RHOBTB3, PRKD3, SHB, MEST, NLRP2, RBPMS, TMT1A, SEC63, SCGB2A1, TMEM165, MAN1C1, ADAP2,
SV2B, SLC34A2, RNF19B, LAMA5, SLC38A1, WWC1, EPHB2, NUDT4, MBL2, PECR, GUCY1A1, COL4A5, EFR3A, PSIP1, EGLN3, MAP7, SLC29A1, SEMA3C, SH3BGRL, HIC2, PTPN13, PLXNC1, NINJ2, CORO2A, CP,
PYROXD1, CIDEA, JAG1, FILIP1L, STK10, DNMT1, GNAQ, PLA2G4A, SPINK2, SPON2, NETO2, ECM2, PDE9A, CRISP3, TPPP3, PLEKHA5, SNX4, TAGLN, CHGA, CLEC2B, PEG3, BEX1, COCH, HSPA2, RNF144A,
TOR4A, KLK8, STMN2, CEACAM7, KIAA0930, BEX4, EXT1, ANOS1, BTBD3, DAAM1, VRK1, HTRA1, ZW10, RPS6KA5, CDK17, PIP, TNFSF13B, ENG, S100A9, AKR7A3, GPM6A, PRKCB, C1orf56

Link: https://ncbi.nlm.nih.gov/gene/23067
